TMEM18
Homo sapiens, Harmonizome dataset CM4AI KOLF21J CRISPRi Gene Perturbation Atlas

transmembrane protein 18.  (NCBI Entrez Gene Database, 129787)

Set type: gene perturbation
Association: gene-gene perturbation associations by differential expression of gene A following perturbation of gene B
Measurement: gene expression by RNA-seq

Increased expression (243):
ANKFN1, ARHGAP30, IL2RB, STAP1, PLIN4, SPDYE6, ASIC4, SH3TC2, IAPP, SCGN, APOL1, GRIN1, MMP3, CHRM4, ARHGDIB, SP100, CHRNB3, TMPPE, RIIAD1, C11orf97, ADRA2A, ACRBP, CD34, TPH1, FAM9B,
SLC17A8, PLA2G2A, SCEL, CXCR6, OTP, C9orf152, FAM221B, PAX6, C1orf146, AIFM3, AADACL3, WT1, HAS1, GJB3, SULT1A4, FAM156B, GFAP, TMEM72, ANKRD44, EPHB3, SPAG8, ZNF804B, PRR29, MAS1, CPLX3,
DIO1, SLC37A2, MMP20, NCCRP1, SETSIP, NPIPA8, SOWAHB, ANKK1, BFSP2, CRX, MAGED4, ANKEF1, LOC124906010, MYPN, ARMCX5-GPRASP2, HTR3B, SDR16C5, RNF183, GPR85, NR0B1, C1QL4, PTP4A1, TMPRSS3, MLN, EZHIP,
GLYATL1B, TMEM225B, CFAP206, DUSP29, CCDC187, STING1, ACER1, FFAR1, C3orf80, PCDHB11, CTRC, LRRTM2, KLRK1, UGT1A8, SNX9, PCDHB4, PCDHB9, TNNI2, ZNF467, WDR87, SLC6A1, PTPRC, OAS3, PCDHA3, LOC390937,
PDILT, NTRK2, PLVAP, GJA3, KIF1C-AS1, ADTRP, RGS8, TMEM31, SERPINB12, BTNL2, SIGLEC15, AQP7, SIGLEC11, CTAGE4, LMAN1L, HAMP, CCL25, SPATA32, CTRB1, PLA2G4D, ERMN, UBXN10, TBPL2, DES, GP1BB,
VPS25, CALHM1, SPINK9, DRD5, PTPN22, BAHCC1, KLK2, IL40, ISLR, TEKT5, P2RX6, POU2AF1, MESP1, NIPAL4, ATAD1, SLC6A13, ART1, PAGE4, FGB, HUS1B, MAMLD1, IGF2, QRFP, LRRC25, IRX1,
ITPKA, ZNF648, TEX26, CIB3, MB, CHRDL2, CDH10, PSMA8, HTR4, TEX36, SYT8, TGM1, RERGL, DRC7, CLEC18B, DNAJC22, PLA2G2C, LHX1, CFB, LST1, CYP17A1, KCNA5, ALOX15B, PSD2, R3HDML,
PPEF2, BTG4, DDI1, ANXA8, POLG2, HYPK, IFIH1, SHD, SPATS1, RPL3L, ROBO1, RPL23A, NOTCH2NLC, RHOXF1, ZCCHC4, TBP, GAP43, FOXN4, PTPRN, DMXL1, ACVR2A, ALX1, TNFRSF13C, SUSD6, CENPB,
PRKAB1, SEC22A, YY1, NDUFB2, SGCZ, FAM162A, REXO5, ZC3H6, AGFG2, INO80C, FADS6, CYP4Z1, GDPD4, PLEKHN1, PABPC1L2A, LDLRAP1, GNS, PLOD3, AKNA, FDPS, TMEM240, FLRT1, CDK6, BSPRY, CECR2,
KLHL24, ARMH3, C10orf95, SCCPDH, ATXN7L3, PXDNL, ABCF1, BBC3, COLGALT2, SNRNP70, SLC44A2, TCF7L1, LIPG, SMN1, TPD52L2, SLC26A11, POP1, COA5

Decreased expression (126):
PXDC1, TMPRSS11E, CCNA1, ALPK1, SH2D7, CCDC158, GYPE, BTBD17, ZBTB49, RDH5, UBA5, SRPRA, CCDC154, IRF7, MPZL2, FOLR1, ABCC9, LGALS9, KMO, HES2, GRM2, GNLY, TNFRSF6B, ANGPTL7, POU5F2,
RXFP1, SDSL, IRF8, CFAP52, PLCD4, SPI1, ADCY4, TMEM272, GBX1, SMIM45, LOC124902436, STRIT1, EPCIP, ITGA10, GABRR2, ARMC12, TMEM235, ULBP3, ADAM8, GLIPR1L2, APOBEC3C, RDH13, HID1, TMEM18, C1orf53,
AP3M1, DDX60, SCN9A, EPSTI1, NOXRED1, ZNF485, HLA-DRA, ANKRD30BL, PGD, PIR, EPB41L3, MLIP, CCDC177, LSM3, MTMR3, ACTG2, CDC42EP5, C16orf86, ZBTB7C, TDRD5, MAN2A1, EEF2K, TPO, FRRS1L, ANXA6,
R3HDM2, RAD50, TBC1D12, PTPN1, NBDY, NME5, TMEM229B, SMARCD1, IRS2, TMC1, HPD, RASD2, ATP5MGL, TMEM54, PRSS35, SPINK2, RASGRP4, ENPP2, CKS1B, SELENON, LRRC69, DAG1, CCDC127, SSRP1, XKR5,
ACBD4, PDE6D, GPC4, FDXACB1, UVRAG, SIRT6, STXBP4, DCDC2C, SHROOM4, ZMPSTE24, HMGCR, SGO1, DNMT3B, PRC1, TCF7, RLN1, ABCC2, CACNA1I, MATCAP2, ANKRD16, VCL, SOS1, SAMD1, C2CD4C, MRPL24,
CSRNP2
